Set: CPC006 U937 6H-7b-cis-10.0
Species: Homo sapiens
Database: Enrichr library LINCS L1000 Chem Pert
Set type: genes differentially expressed after treatment with a drug or compound
Resource: https://clue.io/

Up-regulated or higher (103):
LDLRAP1 PRY TCP11L1 TAF4 CEP104 ST3GAL6 KAT7 DICER1 IFRD1 OAT TEAD3 MPP3 CAPN10 TJAP1 CYP2E1 P2RY14 CCND2 ATP6V0C KIAA0509 MVB12B NR2F6 HAVCR1 PROM1 DNAJB2 ITGB3
SLC30A3 KHDRBS3 PTK2B PNLIPRP2 AP3S2 DCAF11 GRM4 BTBD7 ENDOU PMPCA AAGAB PPP2R5C AKAP8L MLEC PMP22 TIMP3 ESYT1 HTR2C COPZ1 HOXB8 PHGDH USP15 RELB INVS ITGA5
NPAS2 MAPRE3 JAG2 INF2 DTNA EXOSC4 RARB MAU2 IFNA14 ITPK1 EPS8 KATNA1 KDELR2 PRR14 P2RY2 ACOX1 APEH PATJ MARS1 DPM2 CAPRIN1 NPBWR2 BRD3OS AFF1 AASS
ADK CHD5 CA3 IDH3A ANGEL2 SYNRG PPP2R5B CDK5R1 PPM1H ITGBL1 RNF34 DTX2 NPHP4 MTERF3 TBC1D1 XK HSP90B1 ANXA2P2 HTR5A STK10 RBCK1 EI24 CLCNKB ASCL1 EAPP
PCMT1 MTHFD2 CAPG

Down-regulated or lower (87):
- ACAT1 (acetyl-CoA acetyltransferase 1)
- ADCY2 (adenylate cyclase 2)
- AKR1C1 (aldo-keto reductase family 1 member C1)
- ALDH9A1 (aldehyde dehydrogenase 9 family member A1)
- ALDOA (aldolase, fructose-bisphosphate A)
- APOC4 (apolipoprotein C4)
- ASAP3 (ArfGAP with SH3 domain, ankyrin repeat and PH domain 3)
- ASGR2 (asialoglycoprotein receptor 2)
- ATP2B2 (ATPase plasma membrane Ca2+ transporting 2)
- ATP2C1 (ATPase secretory pathway Ca2+ transporting 1)
- ATXN7L1 (ataxin 7 like 1)
- BABAM2 (BRISC and BRCA1 A complex member 2)
- BCAT2 (branched chain amino acid transaminase 2)
- BEX4 (brain expressed X-linked 4)
- BLVRA (biliverdin reductase A)
- BNC2 (basonuclin zinc finger protein 2)
- BNIP3L (BCL2 interacting protein 3 like)
- BRCA2 (BRCA2 DNA repair associated)
- CALCOCO1 (calcium binding and coiled-coil domain 1)
- CALM1 (calmodulin 1)
- CAMK2A (calcium/calmodulin dependent protein kinase II alpha)
- CANX (calnexin)
- CCDC40 (coiled-coil domain 40 molecular ruler complex subunit)
- CCDC85C (coiled-coil domain containing 85C)
- CCN2 (cellular communication network factor 2)
- CD24 (CD24 molecule)
- CDKN2A (cyclin dependent kinase inhibitor 2A)
- CEBPE (CCAAT enhancer binding protein epsilon)
- CEP135 (centrosomal protein 135)
- CHTOP (chromatin target of PRMT1)
- CLEC1B (C-type lectin domain family 1 member B)
- CLEC2B (C-type lectin domain family 2 member B)
- CLINT1 (clathrin interactor 1)
- COL18A1 (collagen type XVIII alpha 1 chain)
- CORO1A (coronin 1A)
- COX15 (cytochrome c oxidase assembly factor COX15)
- CPNE6 (copine 6)
- CREB1 (cAMP responsive element binding protein 1)
- CROCC (ciliary rootlet coiled-coil, rootletin)
- CXCR3 (C-X-C motif chemokine receptor 3)
- CYP3A43 (cytochrome P450 family 3 subfamily A member 43)
- DCLK2 (doublecortin like kinase 2)
- DLK1 (delta like non-canonical Notch ligand 1)
- DPY19L2P2 (DPY19L2 pseudogene 2)
- ERC2 (ELKS/RAB6-interacting/CAST family member 2)
- ETS2 (ETS proto-oncogene 2, transcription factor)
- FAM120A (family with sequence similarity 120 member A)
- FBXO38 (F-box protein 38)
- GABRA4 (gamma-aminobutyric acid type A receptor subunit alpha4)
- GYPB (glycophorin B (MNS blood group))
- HADHB (hydroxyacyl-CoA dehydrogenase trifunctional multienzyme complex subunit beta)
- HERC6 (HECT and RLD domain containing E3 ubiquitin protein ligase family member 6)
- HMG20B (high mobility group 20B)
- HS3ST1 (heparan sulfate-glucosamine 3-sulfotransferase 1)
- HSP90AB1 (heat shock protein 90 alpha family class B member 1)
- IDH2 (isocitrate dehydrogenase (NADP(+)) 2)
- LPGAT1 (lysophosphatidylglycerol acyltransferase 1)
- MAP2K4 (mitogen-activated protein kinase kinase 4)
- MMP1 (matrix metallopeptidase 1)
- NQO2 (N-ribosyldihydronicotinamide:quinone dehydrogenase 2)
- OPLAH (5-oxoprolinase, ATP-hydrolysing)
- PLP1 (proteolipid protein 1)
- PLS3 (plastin 3)
- PLXDC1 (plexin domain containing 1)
- PLXNA1 (plexin A1)
- PODXL (podocalyxin like)
- POLR3F (RNA polymerase III subunit F)
- RFPL2 (ret finger protein like 2)
- RFX5 (regulatory factor X5)
- RIMS2 (regulating synaptic membrane exocytosis 2)
- SERPINB3 (serpin family B member 3)
- SESN1 (sestrin 1)
- SIKE1 (suppressor of IKBKE 1)
- SLC22A1 (solute carrier family 22 member 1)
- SLC30A10 (solute carrier family 30 member 10)
- SLC38A6 (solute carrier family 38 member 6)
- SLC3A2 (solute carrier family 3 member 2)
- SPPL2B (signal peptide peptidase like 2B)
- SRGN (serglycin)
- SSTR3 (somatostatin receptor 3)
- TMEM230 (transmembrane protein 230)
- TNFRSF4 (TNF receptor superfamily member 4)
- XBP1 (X-box binding protein 1)
- ZNF821 (zinc finger protein 821)
- ZNF83 (zinc finger protein 83)
- ZNF862 (zinc finger protein 862)
- ZNF91 (zinc finger protein 91)
